Organism: Homo sapiens
Source: Enrichr library LINCS L1000 Chem Pert
Set type: genes differentially expressed after treatment with a drug or compound
Resource: https://clue.io/

Up-regulated or higher (88):
- BTF3P11 (basic transcription factor 3 pseudogene 11)
- KDM6A (lysine demethylase 6A)
- EPOR (erythropoietin receptor)
- GAPDH (glyceraldehyde-3-phosphate dehydrogenase)
- PYGL (glycogen phosphorylase L)
- HRH3 (histamine receptor H3)
- CCKBR (cholecystokinin B receptor)
- PKP3 (plakophilin 3)
- CYP2W1 (cytochrome P450 family 2 subfamily W member 1)
- DENND2D (DENN domain containing 2D)
- CRYGB (crystallin gamma B)
- IGHM (immunoglobulin heavy constant mu)
- COL8A2 (collagen type VIII alpha 2 chain)
- PAGR1 (PAXIP1 associated glutamate rich protein 1)
- SMC1A (structural maintenance of chromosomes 1A)
- EMILIN1 (elastin microfibril interfacer 1)
- TJAP1 (tight junction associated protein 1)
- TAFAZZIN (tafazzin, phospholipid-lysophospholipid transacylase)
- ATAD2 (ATPase family AAA domain containing 2)
- CA9 (carbonic anhydrase 9)
- CLCNKB (chloride voltage-gated channel Kb)
- KRT12 (keratin 12)
- PTK2B (protein tyrosine kinase 2 beta)
- BCAT2 (branched chain amino acid transaminase 2)
- TFDP2 (transcription factor Dp-2)
- LMX1B (LIM homeobox transcription factor 1 beta)
- GOSR2 (golgi SNAP receptor complex member 2)
- FAM149B1 (family with sequence similarity 149 member B1)
- CCDC25 (coiled-coil domain containing 25)
- ALDOB (aldolase, fructose-bisphosphate B)
- CFDP1 (chromatin remodeling protein CFDP1)
- ANXA2P2 (annexin A2 pseudogene 2)
- APOE (apolipoprotein E)
- JUN (Jun proto-oncogene, AP-1 transcription factor subunit)
- ANXA2P1 (annexin A2 pseudogene 1)
- RAB11FIP2 (RAB11 family interacting protein 2)
- DPM3 (dolichyl-phosphate mannosyltransferase subunit 3, regulatory)
- ADCY2 (adenylate cyclase 2)
- KCNC3 (potassium voltage-gated channel subfamily C member 3)
- ARIH1 (ariadne RBR E3 ubiquitin protein ligase 1)
- GLRA3 (glycine receptor alpha 3)
- LOXL2 (lysyl oxidase like 2)
- APOBEC3G (apolipoprotein B mRNA editing enzyme catalytic subunit 3G)
- PMM2 (phosphomannomutase 2)
- SPICE1 (spindle and centriole associated protein 1)
- MARCKS (myristoylated alanine rich protein kinase C substrate)
- ACOX3 (acyl-CoA oxidase 3, pristanoyl)
- CD7 (CD7 molecule)
- CRLF2 (cytokine receptor like factor 2)
- FRY (FRY microtubule binding protein)
- TMEM258 (transmembrane protein 258)
- CDHR1 (cadherin related family member 1)
- TAF4 (TATA-box binding protein associated factor 4)
- KIF2C (kinesin family member 2C)
- EDA (ectodysplasin A)
- LIMCH1 (LIM and calponin homology domains 1)
- NPBWR2 (neuropeptides B and W receptor 2)
- APOOL (apolipoprotein O like)
- CROCC (ciliary rootlet coiled-coil, rootletin)
- ARHGAP12 (Rho GTPase activating protein 12)
- CRBN (cereblon)
- ERLIN1 (ER lipid raft associated 1)
- HLA-DQB1 (major histocompatibility complex, class II, DQ beta 1)
- ABHD2 (abhydrolase domain containing 2, acylglycerol lipase)
- CEP97 (centrosomal protein 97)
- PYY (peptide YY)
- ACAN (aggrecan)
- NUSAP1 (nucleolar and spindle associated protein 1)
- IDUA (alpha-L-iduronidase)
- PROS1 (protein S)
- WASHC3 (WASH complex subunit 3)
- C2CD5 (C2 calcium dependent domain containing 5)
- CRYGA (crystallin gamma A)
- CRYGC (crystallin gamma C)
- CENPN (centromere protein N)
- MAU2 (MAU2 sister chromatid cohesion factor)
- BMP7 (bone morphogenetic protein 7)
- DYNC1LI2 (dynein cytoplasmic 1 light intermediate chain 2)
- ITGA4 (integrin subunit alpha 4)
- SPACA9 (sperm acrosome associated 9)
- IPPK (inositol-pentakisphosphate 2-kinase)
- CCL19 (C-C motif chemokine ligand 19)
- SNCA (synuclein alpha)
- ASRGL1 (asparaginase and isoaspartyl peptidase 1)
- ADH5 (alcohol dehydrogenase 5 (class III), chi polypeptide)
- POLD4 (DNA polymerase delta 4, accessory subunit)
- AKAP13 (A-kinase anchoring protein 13)
- PDIA3 (protein disulfide isomerase family A member 3)

Down-regulated or lower (116):
- AURKA (aurora kinase A)
- ESS2 (ess-2 spliceosome associated protein)
- ASAP3 (ArfGAP with SH3 domain, ankyrin repeat and PH domain 3)
- IKBKB (inhibitor of nuclear factor kappa B kinase subunit beta)
- LINC00574 (long independently transcribed non-coding RNA 574)
- BAIAP2 (BAR/IMD domain containing adaptor protein 2)
- ALOX5AP (arachidonate 5-lipoxygenase activating protein)
- IDH1 (isocitrate dehydrogenase (NADP(+)) 1)
- CCL8 (C-C motif chemokine ligand 8)
- TRIM2 (tripartite motif containing 2)
- DUSP3 (dual specificity phosphatase 3)
- DDOST (dolichyl-diphosphooligosaccharide--protein glycosyltransferase non-catalytic subunit)
- RBCK1 (RANBP2-type and C3HC4-type zinc finger containing 1)
- INHBE (inhibin subunit beta E)
- FYN (FYN proto-oncogene, Src family tyrosine kinase)
- NIPSNAP2 (nipsnap homolog 2)
- GPR161 (G protein-coupled receptor 161)
- CALM1 (calmodulin 1)
- CEP85 (centrosomal protein 85)
- PUF60 (poly(U) binding splicing factor 60)
- CTTN (cortactin)
- LSR (lipolysis stimulated lipoprotein receptor)
- CBFA2T2 (CBFA2/RUNX1 partner transcriptional co-repressor 2)
- SLC1A4 (solute carrier family 1 member 4)
- CDH2 (cadherin 2)
- CALU (calumenin)
- CNOT2 (CCR4-NOT transcription complex subunit 2)
- CPNE6 (copine 6)
- ETF1 (eukaryotic translation termination factor 1)
- CHL1 (cell adhesion molecule L1 like)
- P2RY2 (purinergic receptor P2Y2)
- SNX6 (sorting nexin 6)
- GIPC1 (GIPC PDZ domain containing family member 1)
- PPBP (pro-platelet basic protein)
- IDH2 (isocitrate dehydrogenase (NADP(+)) 2)
- BTC (betacellulin)
- ANO10 (anoctamin 10)
- ADAM5 (ADAM metallopeptidase domain 5 (pseudogene))
- ARHGAP26 (Rho GTPase activating protein 26)
- IFT81 (intraflagellar transport 81)
- GABBR1 (gamma-aminobutyric acid type B receptor subunit 1)
- ASCC3 (activating signal cointegrator 1 complex subunit 3)
- HTR5A (5-hydroxytryptamine receptor 5A)
- ATF5 (activating transcription factor 5)
- CMA1 (chymase 1)
- CTSE (cathepsin E)
- ATF1 (activating transcription factor 1)
- CAPNS1 (calpain small subunit 1)
- CTNNA1 (catenin alpha 1)
- CLINT1 (clathrin interactor 1)
- CA12 (carbonic anhydrase 12)
- ARHGAP33 (Rho GTPase activating protein 33)
- KIFBP (kinesin family binding protein)
- TP53BP2 (tumor protein p53 binding protein 2)
- TRAM2 (translocation associated membrane protein 2)
- CAPRIN1 (cell cycle associated protein 1)
- MIA2 (MIA SH3 domain ER export factor 2)
- EIF4EBP1 (eukaryotic translation initiation factor 4E binding protein 1)
- HCN2 (hyperpolarization activated cyclic nucleotide gated potassium and sodium channel 2)
- ATXN10 (ataxin 10)
- AGGF1 (angiogenic factor with G-patch and FHA domains 1)
- CD84 (CD84 molecule)
- IFT122 (intraflagellar transport 122)
- COL11A1 (collagen type XI alpha 1 chain)
- CLU (clusterin)
- ATP5MG (ATP synthase membrane subunit g)
- HBB (hemoglobin subunit beta)
- CFLAR (CASP8 and FADD like apoptosis regulator)
- C2 (complement C2)
- ZNF862 (zinc finger protein 862)
- ALG6 (ALG6 alpha-1,3-glucosyltransferase)
- HAUS7 (HAUS augmin like complex subunit 7)
- ENSA (endosulfine alpha)
- AKR1C1 (aldo-keto reductase family 1 member C1)
- COL10A1 (collagen type X alpha 1 chain)
- BATF (basic leucine zipper ATF-like transcription factor)
- CACNB1 (calcium voltage-gated channel auxiliary subunit beta 1)
- ADAMTS9 (ADAM metallopeptidase with thrombospondin type 1 motif 9)
- CIAPIN1 (cytokine induced apoptosis inhibitor 1)
- HNRNPH3 (heterogeneous nuclear ribonucleoprotein H3)
- ALPL (alkaline phosphatase, biomineralization associated)
- DNASE2 (deoxyribonuclease 2, lysosomal)
- FKBP14 (FKBP prolyl isomerase 14)
- CRYZ (crystallin zeta)
- ANKRD12 (ankyrin repeat domain 12)
- DAPK3 (death associated protein kinase 3)
- NRXN2 (neurexin 2)
- CYLD (CYLD lysine 63 deubiquitinase)
- FUT9 (fucosyltransferase 9)
- ID4 (inhibitor of DNA binding 4)
- ODR4 (odr-4 GPCR localization factor homolog)
- PTPN1 (protein tyrosine phosphatase non-receptor type 1)
- ADAMTS7 (ADAM metallopeptidase with thrombospondin type 1 motif 7)
- IL21R (interleukin 21 receptor)
- ASB4 (ankyrin repeat and SOCS box containing 4)
- TRAPPC6A (trafficking protein particle complex subunit 6A)
- ATP6V1F (ATPase H+ transporting V1 subunit F)
- SLC5A6 (solute carrier family 5 member 6)
- LHCGR (luteinizing hormone/choriogonadotropin receptor)
- CHRNA3 (cholinergic receptor nicotinic alpha 3 subunit)
- GARS1 (glycyl-tRNA synthetase 1)
- DNAJB12 (DnaJ heat shock protein family (Hsp40) member B12)
- P4HA2 (prolyl 4-hydroxylase subunit alpha 2)
- INTS3 (integrator complex subunit 3)
- ANXA5 (annexin A5)
- AMOTL2 (angiomotin like 2)
- RRN3 (RNA polymerase I transcription factor RRN3)
- P2RY14 (purinergic receptor P2Y14)
- DCP1A (decapping mRNA 1A)
- CCDC33 (coiled-coil domain containing 33)
- EIF3H (eukaryotic translation initiation factor 3 subunit H)
- KIF14 (kinesin family member 14)
- IDH3A (isocitrate dehydrogenase (NAD(+)) 3 catalytic subunit alpha)
- FERMT2 (FERM domain containing kindlin 2)
- CEP68 (centrosomal protein 68)
- ATF7IP (activating transcription factor 7 interacting protein)

Set: CPC006 PC3 24H-BRD-K56411643-10.0
